Organism: Homo sapiens
Source: Enrichr library L1000 Kinase and GPCR Perturbations
Set type: genes differentially expressed after knockdown, knockout, mutation or overexpression of the named gene
Resource: https://clue.io/

Up-regulated or higher (300):
ERGIC3, MPI, ATP8B3, WDR73, C1orf56, TARS2, VAC14, LOC257152, H2BC12, RBFOX2, DRD5, PLXNA2, PDE1C, SUPT3H, DRC4, FLT4, WASHC5, NBR2, EOLA1, ZNF471, HMGN5, DEFA5, THBS3, SLC5A4, DNAAF5,
GLI2, LNPEP, MPP2, EPM2A, POLR3E, CXXC4, TEK, P2RX3, ZNF516, PCDH12, UFC1, FCN2, RAVER2, USH2A, AGRN, TBC1D2B, CRHR1, HES2, DIDO1, UTP14A, PDHA2, LYVE1, IQCK, HYMAI, BMP10,
FABP2, NDUFA10, MYH15, PLXNB2, ADRM1, LMX1B, TAPBP, GPX5, CLSPN, SETDB1, LRRC41, MAN1A2, KDM5C, APOL5, MYT1, MTMR14, DYRK3, PIAS4, SPP1, ACTR1A, FCRL2, NFATC3, HHIPL2, HTR7, SMARCA5,
DEFA6, STXBP5L, SCRG1, CMKLR2, ARHGEF4, IL18BP, CEP290, TBC1D8B, MED25, IGSF9B, DUS2, TNFSF11, LMTK1, PLXNB3, TMEM53, TEX13A, RS1, CLDN6, ZNF549, ADRA2B, GPR25, ADGRB1, H4C1, ARFGAP3, FLNB,
DSPP, DUX4L8, CABP2, PMAIP1, RPLP0, LPAL2, EIF3M, RPL23A, HOXC8, MC3R, HTR4, B9D2, DNAJC6, LAX1, HOXB8, PCDH11Y, FKBP1A, IL36R, SP140, GRK5, EEF1A1, CTLA4, ZNF518A, KLHL35, ACVR2A,
MPIG6B, ATRX, BTNL2, LOC400084, ALX3, CD40LG, TNRC6B, CEP164, RAPGEF1, SORBS2, EIF3L, PITPNM3, MYH14, ZBTB17, TRPC3, IL37, FTO, USP29, GHRHR, EFCAB14, NFKBIE, PPP1R10, KISS1, OR10H2, ECEL1,
SELENBP1, CCDC88A, RBM15B, MCFD2, ETV3, RXFP3, GOLGB1, CNNM2, BPESC1, LINC02249, GBX1, SNRK, HACL2, METTL25B, GRIN1, GDPD5, CNMD, RGS11, SPON2, ESS2, SHC1, MAPK7, GPC1, ZNF44, KIAA1614,
TRPC2, KCMF1, GATA3, SCARB1, BTN2A3P, SMG7-AS1, VAV3, KHDRBS2, BIK, LILRB5, KANK1, RUNX1T1, PDE4A, CHAT, SENP7, KCNJ5, MBOAT7, ZIC4, KCNG1, IL17A, ANKRD53, RPL3, STIM1, SH3BP5, FLII,
PHLDB1, CRELD2, MAP2K7, RAB40A, KLHL28, MAU2, EHD4, FETUB, WDR46, RNF17, NOVA2, TMEM87A, DGCR6L, PPP2R5A, GFM1, NSD3, HCG4, ASCL3, SIAH1, ARAP1, KLF12, HEY2, RABGGTA, LPIN1, GJA3,
SLC22A17, DIS3, RPS24, PDX1, PCDHA2, ST8SIA5, GSC2, CNOT4, PRKACA, MYO1D, LOC440792, MYO5A, CCDC93, KIR3DL3, SLC4A5, PAX7, C13ORF41, TSPAN1, INTS1, CRACDL, VGLL3, SUPT5H, KCNK13, TTC39A, OR2F2,
PRPF40A, NMUR1, EDA, HOXD9, KCNQ2, SYN3, ZNF839, RFX3, GRIK4, CFTR, OR1F2P, NHLH2, MRPL40, ATP10B, SPAG8, SNRNP70, SOCS1, SLC4A10, UNC45A, IL25, ARSL, PLEKHG3, STRAP, RAB30, ITFG2,
SSTR3, SLC52A1, APC2, CST5, OR2H1, MTHFR, PIN4, CCL13, AKT2, HYOU1, BAZ2A, TRPV5, BTN3A3, IFT74, DUSP11, FGF23, RSF1, MTNR1B, NXPE4, PRP4K, OLIG2, ZNF112, MAPRE3, PCSK6, PDYN

Down-regulated or lower (300):
IGFBP6, CENPA, USP21, STUB1, SPN, DNM2, CYP2D6, LIPE, FBXO9, AMDHD2, TMEM260, STAMBP, PAIP2B, SSNA1, MORF4L1, UBASH3A, HTR1D, FAM66D, SSBP3, CYP2R1, KIF14, HMGA1, ZNF107, NASP, PAICS,
SAR1A, POLD1, GRIN2D, MAP4K1, HMCES, PIMREG, TYMS, UCP2, MKKS, GCFC2, CPSF1, TMPRSS11E, GABRB2, NEUROD4, RPS29, CDC25A, PFKFB1, RPL39, PPIH, GJB4, SLCO1A2, DONSON, SQSTM1, PDCD1, TIMELESS,
LY9, UBE2M, PEMT, POLDIP2, MIF, CRYAB, PCMT1, CPNE3, GDF11, ZNF451, MELTF, PCNX2, TMX4, FBXO22, SYNGR4, KAT8, FABP7, TRIAP1, GNL3, SLC19A1, KATNA1, MALT1, BRCA1, PAQR6, PLA2G2D,
ANKRD2, ANAPC5, MXD3, PRM1, ARHGEF10, BNIP1, ITGA7, GATA2, ATP5MC1, CACTIN, SNRPB2, EEF2KMT, TCL6, RIMS3, C2CD5, GPRC5C, MMRN1, YME1L1, GNG10, UBE2D1, BRD3, RNF141, MLX, CDK19, MEFV,
BLOC1S1, TYW2, RGS7, RPS27A, ETV4, PRKACG, MRPS34, RFPL2, TOR1AIP1, DNMT1, LIMD1, NEUROD6, RAB3D, ZNF22, TRIM27, TNR, CLASP1, GTPBP4, PCNA, ARPC4, DZIP3, SH3GL3, FGF18, EXOG, PEF1,
PFKFB2, HS6ST1, NDUFA2, WDR62, ADI1, TRABD, DGKQ, SRRM1, ATIC, HTR5A, MAPKAPK2, TOR1A, PPM1D, SNRPD1, BCL7C, ACBD4, COA1, SYT1, FAM86C1P, NPPA, GPX3, ZSCAN12, GABRQ, STX3, UNC119B,
ABCB8, PTGES3, TAF5, RERGL, TUBB, NOS1, ADRA1D, INPP4A, CDC42, UCP3, CDKN2A-AS1, LIPC, UNG, ABCE1, SLC6A12, SHPK, CAST, TIPIN, TONSL, BCAS1, NAAA, STMN1, LIMK1, PHF2, CHST7,
CABP5, SEPTIN8, LRRC20, CRTC1, HNRNPC, PTPN21, ADORA1, MRPS16, ENOPH1, SLC25A20, PRPS1L1, TMEM50A, LMTK2, DIAPH1, E2F6, RPS15A, KCNS1, F2RL3, CNGB3, ALDH7A1, RCAN1, PAQR3, GPR4, SMAD2, UBTF,
INSIG1, DYRK2, CENPN, MMD, SMAD9, ME1, PARD3, LGALS13, ADARB1, BACE2, ENOSF1, BMP6, ANKRD40, NPEPPS, RNF216, LRRC75B, KRI1, TLR4, B4GALT1, SLC3A2, MRPL42, APOBEC2, KIF25-AS1, EHMT2, PPIG,
GRK6, ACTN2, LYPLA2P1, ARHGEF3, CYP19A1, SLURP1, ARF6, GNPDA1, PCDHB1, UBE2O, PDE6G, NT5M, TMEM184C, KSR1, RETREG1, OR7E24, NFYB, TMX1, DKC1, KMT5A, KPNA3, RMND1, LOC441601, MAP3K9, CFAP298,
VIPR2, ZNHIT3, NUP37, AURKC, PTTG3P, TEX28, LAGE3, ANGPT4, ZNF408, TSSK2, TMEM212, EED, ZNF771, PCCB, TADA2A, AFF1, CNTNAP3B, EGR1, RRP8, GPR45, GIPR, ATAD5, DNAH3, RAD9A, NDUFB3,
GP1BA, RPN1, MNX1, NKG7, UPK3A, GLRA2, NDUFB11, FZR1, SIRPB1, PLPBP, SLC1A7, DUSP13B, BHMT, SLC25A23, PPP2CA, AKAP11, IRF2BP1, OGG1, C10orf88, IFT122, SIRPG, SPEN, LARP4B, GRK2, RNASE4

Set: GPR153 knockdown 96h MCF7
